CPC014 ASC 24H-BRD-A60245366-10.0
Homo sapiens, Enrichr library LINCS L1000 Chem Pert

Set type: genes differentially expressed after treatment with a drug or compound
Resource: https://clue.io/

Up-regulated or higher (93):
CALU, ATP8B2, NR2E3, RGS9, HNRNPA3, AHNAK, ADARB1, JUN, WDR59, FAM234B, DNTTIP2, ADRA1A, APOOL, LMX1B, ST6GALNAC2, PLEKHH3, EFNB1, DICER1, HUNK, TCF12, NPAS2, KLK13, RAD51C, TM4SF1, TG,
DTNA, PTMA, CACNA1I, MFNG, CAPN3, HAVCR1, ARHGAP19, CLOCK, MPP3, ITCH, MRPL24, LOC145678, ITGB5, DNASE1L2, BBIP1, ST3GAL6, HBB, OPRM1, HTR5A, EPS8, PMP22, TPI1, PVR, ZNF132, HSPG2,
PMPCA, ATP2A3, TESK1, COX7C, AK2, LBR, GJD2, ARSD, PPP1R12B, PNLIPRP2, PRL, LOX, NR2F6, NPBWR2, RREB1, NSUN6, RARB, AAK1, CFAP298, ACOX1, CBLB, ITGB3, YRDC, IPO7, LAPTM5,
NOX4, ARHGAP33, OLFML2B, KCND3, APOA1, MTMR7, DNPH1, LDB3, NOP14-AS1, ITGB4, ANAPC5, GLRX, CCDC92, DCAF11, KLHL20, NPAS1, ALPL, CARMIL1

Down-regulated or lower (111):
- ABL1 (ABL proto-oncogene 1, non-receptor tyrosine kinase)
- ACAT1 (acetyl-CoA acetyltransferase 1)
- ADH5 (alcohol dehydrogenase 5 (class III), chi polypeptide)
- AGPAT3 (1-acylglycerol-3-phosphate O-acyltransferase 3)
- AGPAT4 (1-acylglycerol-3-phosphate O-acyltransferase 4)
- AIF1 (allograft inflammatory factor 1)
- ALMS1 (ALMS1 centrosome and basal body associated protein)
- AMPD3 (adenosine monophosphate deaminase 3)
- APOBEC3G (apolipoprotein B mRNA editing enzyme catalytic subunit 3G)
- APOC4 (apolipoprotein C4)
- APOE (apolipoprotein E)
- ARHGAP28 (Rho GTPase activating protein 28)
- ASGR1 (asialoglycoprotein receptor 1)
- ASGR2 (asialoglycoprotein receptor 2)
- ASPH (aspartate beta-hydroxylase)
- ASPHD1 (aspartate beta-hydroxylase domain containing 1)
- ATN1 (atrophin 1)
- ATP6V1E1 (ATPase H+ transporting V1 subunit E1)
- ATXN7L1 (ataxin 7 like 1)
- AURKA (aurora kinase A)
- AZU1 (azurocidin 1)
- BAD (BCL2 associated agonist of cell death)
- BBS4 (Bardet-Biedl syndrome 4)
- BCAT2 (branched chain amino acid transaminase 2)
- BEX4 (brain expressed X-linked 4)
- BMP3 (bone morphogenetic protein 3)
- BRCA2 (BRCA2 DNA repair associated)
- BSPRY (B-box and SPRY domain containing)
- BUB1 (BUB1 mitotic checkpoint serine/threonine kinase)
- C2CD2 (C2 calcium dependent domain containing 2)
- CA12 (carbonic anhydrase 12)
- CACYBP (calcyclin binding protein)
- CALML5 (calmodulin like 5)
- CASP6 (caspase 6)
- CCHCR1 (coiled-coil alpha-helical rod protein 1)
- CCL25 (C-C motif chemokine ligand 25)
- CDKN1B (cyclin dependent kinase inhibitor 1B)
- CENPC (centromere protein C)
- CHIC2 (cysteine rich hydrophobic domain 2)
- CHRNG (cholinergic receptor nicotinic gamma subunit)
- CNOT4 (CCR4-NOT transcription complex subunit 4)
- COA1 (cytochrome c oxidase assembly factor 1)
- COL14A1 (collagen type XIV alpha 1 chain)
- COL8A2 (collagen type VIII alpha 2 chain)
- COQ8A (coenzyme Q8A)
- CPNE1 (copine 1)
- CREB1 (cAMP responsive element binding protein 1)
- CROCC (ciliary rootlet coiled-coil, rootletin)
- CYLD (CYLD lysine 63 deubiquitinase)
- CYP4A11 (cytochrome P450 family 4 subfamily A member 11)
- DDX19A (DEAD-box helicase 19A)
- DIAPH1 (diaphanous related formin 1)
- DVL3 (dishevelled segment polarity protein 3)
- EDNRB (endothelin receptor type B)
- EML3 (EMAP like 3)
- EPRS1 (glutamyl-prolyl-tRNA synthetase 1)
- FAM53B (family with sequence similarity 53 member B)
- FAM53C (family with sequence similarity 53 member C)
- FBXL6 (F-box and leucine rich repeat protein 6)
- FBXO11 (F-box protein 11)
- FHL2 (four and a half LIM domains 2)
- GAPDH (glyceraldehyde-3-phosphate dehydrogenase)
- GOSR2 (golgi SNAP receptor complex member 2)
- GPR65 (G protein-coupled receptor 65)
- GRB10 (growth factor receptor bound protein 10)
- GRN (granulin precursor)
- GYS1 (glycogen synthase 1)
- HAND2 (heart and neural crest derivatives expressed 2)
- HBS1L (HBS1 like translational GTPase)
- HDAC6 (histone deacetylase 6)
- HESX1 (HESX homeobox 1)
- HFE (homeostatic iron regulator)
- HIKESHI (heat shock protein nuclear import factor hikeshi)
- ICAM3 (intercellular adhesion molecule 3)
- IFNA2 (interferon alpha 2)
- JADE2 (jade family PHD finger 2)
- KAZN (kazrin, periplakin interacting protein)
- LAMP5 (lysosome associated membrane protein 5)
- LRP10 (LDL receptor related protein 10)
- MAMLD1 (mastermind like domain containing 1)
- MAPKAPK2 (MAPK activated protein kinase 2)
- METRN (meteorin, glial cell differentiation regulator)
- MNAT1 (MNAT1 component of CDK activating kinase)
- MUC1 (mucin 1, cell surface associated)
- NAXD (NAD(P)HX dehydratase)
- NPRL2 (NPR2 like, GATOR1 complex subunit)
- NRF1 (nuclear respiratory factor 1)
- NUS1P3 (NUS1 pseudogene 3)
- PAX8 (paired box 8)
- PHGDH (phosphoglycerate dehydrogenase)
- PPAT (phosphoribosyl pyrophosphate amidotransferase)
- PSMD2 (proteasome 26S subunit ubiquitin receptor, non-ATPase 2)
- PTK2B (protein tyrosine kinase 2 beta)
- RASGRP2 (RAS guanyl releasing protein 2)
- RECK (reversion inducing cysteine rich protein with kazal motifs)
- RNMT (RNA guanine-7 methyltransferase)
- SCP2 (sterol carrier protein 2)
- SFN (stratifin)
- SGCB (sarcoglycan beta)
- SMIM8 (small integral membrane protein 8)
- SORBS3 (sorbin and SH3 domain containing 3)
- STAT3 (signal transducer and activator of transcription 3)
- TASOR2 (transcription activation suppressor family member 2)
- TMCO1 (transmembrane and coiled-coil domains 1)
- TUBB6 (tubulin beta 6 class V)
- UFM1 (ubiquitin fold modifier 1)
- USP6NL (USP6 N-terminal like)
- WASF3 (WASP family member 3)
- ZNF821 (zinc finger protein 821)
- ZNF83 (zinc finger protein 83)
- ZNF862 (zinc finger protein 862)
